Set: CRCGN010_HEPG2_24H:K13
Species: Homo sapiens
Database: Harmonizome dataset Carcinogenome Chemical Perturbation Carcinogenicity Signatures
Description: lithocholic-acid 39.8 um perturbation at 24 h in HEPG2 (Carcinogenome)
Set type: small molecule perturbation
Association: gene-small molecule perturbation associations by differential expression of gene following small molecule perturbation
Measurement: gene expression by L1000 assay

Increased expression (1000):
DYRK3 OXCT1 E2F2 BPHL STAP2 CAPN1 CBR1 KIFBP TAC4 RPL39L INPP4B DNMT3A CXCL2 EGF ARL4C TREM1 MMP2 NFKBIE NR1H2 TIMP2 CDKN2A KDM5A SYNE2 CDPF1 ADRB2
C2CD2 EDN1 STX1A CCL2 HERC6 IL13 SQOR UBE2L6 EPHB2 CDK5R1 CIAO3 MAP3K4 GFOD1 EVX1 POLD4 AMN OASL LMTK2 GPR27 KCNK1 SH3BP5 SMIM40 SLC25A13 GPR162 SFTPB
MUC1 FOXH1 EPN2 AEBP1 MAP7 PRDM8 JMJD1C ACADS GNL1 RRAGA AMDHD2 APOBEC3F SPAG7 ATP11B SHC1 RRS1 SLC26A1 REM1 PHF13 LMX1B GABPA GNB3 SOX2 MAP3K10 HLA-DMA
AMHR2 SCN2A H2BC21 CHRNA10 RELB IKZF4 DNM1L TUT1 LPAR2 ADGRG1 PTGS2 RAB11FIP2 CASR COQ8A PLD2 TGM5 PLCH2 NHERF4 TUBA8 NEURL1 OR2H1 PDCD1 FTCD TREH SH3BP1
DAO STIMATE JADE2 SNCB RFX3 NENF PLK3 LOXL1 LYN GALR2 GPT SCT NANOS3 GRIK1 HRH2 ETV1 CEND1 OVOL3 E2F1 CCDC92 TRPV4 TULP1 SCAND1 MAPKAPK2 ARMCX1
AQP7 APPL2 PPP1R13B GRM4 ADAMTSL4 KLF3 MLLT11 CASS4 SHBG SLC17A7 NKX2-8 CTSD CHRNE RCBTB2 TBCEL SYNJ1 NHLH1 TET3 KLK15 LOC107985101 BHMT PKLR TIMM22 PAX5 DNTT
SRC ABHD8 CLDN14 ST8SIA2 RBPJL HSD17B1 CHRNA9 GJC2 VCPIP1 CHRND KCNA10 CNPY3-GNMT GJA3 LOC124903372 KCNG2 CLCN7 RBM15B GNG13 MICU1 RAG2 MACO1 DOK3 INSIG1 SAMD4B GPR87
CNTFR FUT5 PTPN21 TCEA2 LMAN1L IQSEC2 SEMA7A VN1R1 XPNPEP1 HOXA3 ALOXE3 LNPEP PIK3C2B ADRA2C CD180 SGCA HLA-DOA NOCT HTR3B RCN3 SLC5A2 PCDHGA1 ATP6V1H SEMA6B FBXW7
CRX EMX1 CCDC177 PTPRK OAS2 DOT1L TGFB3 CIITA TRAPPC6A MLANA GPR45 RAB40C CYTH3 SMURF1 CPNE7 LOC107987462 MAPK8IP3 PADI1 PRH1-TAS2R14 MYH14 ERN1 TMEM212 CCKBR MYO1B SLC22A1
CRH DMTF1 CUBN NAB1 ULK1 CNTN2 CPA2 IFT54 SEMA6A CEP170 DOC2B COLQ GDF2 NEUROG3 BMP10 PTBP2 BACH2 NHLH2 PRODH2 ARHGAP24 PTCRA INPP1 SPTB ANKS1B XDH
DRP2 CELA2B GLI3 COL5A2 PTP4A3 DIRAS2 PSEN2 EHD1 PRKCG RPS6KA6 PLA2G1B HSD11B2 KCNF1 SLC2A11 HTRA1 RASA4 NEUROG1 FETUB CHRNA2 KRT83 FGF17 ALX4 FOXP3 DCLK1 EVC
CHMP1B JAK2 OVOL1 CD1B GLT8D2 SHC3 MNMIP1 SLC6A7 IL4R GUCA1B GRIN2C TNS4 KIAA0513 TFAP2A WDR62 PLSCR1 IGF2R ULBP1 AANAT SERPINI2 ZNF821 EHMT1 TMEM131L DDX60 SLFN12
LCOR NKX6-1 ARHGEF16 CDX4 NRTN CCL24 IFIT2 VPS37B TREX2 UNC13A TEF YIF1B NFATC4 TERF2IP INPP5J H2BC11 PHTF2 FAAP24 DNAAF8 CAMKV PICK1 RBBP8 GMEB1 EYA3 PCDHB6
ESRRA KANSL1L FOXN1 NT5DC3 COPZ2 SLC22A6 COXFA4 PRRG3 BRWD1 TLE6 SLC5A12 TRPM1 DCHS2 MRM1 SLC16A8 TBCC FMO1 SCRN1 ZCWPW1 ATP6V0D1 LGALS4 GDF3 ADM2 CCT8L2 TUB
GABRG3 MKRN3 POM121L2 IL37 RSRC2 SCRN3 SLC22A2 CIRSR SYNGR3 THBS3 TRIM25 MOGAT3 ATOSB SOX4 NEUROD2 NGB GHSR PDE7B GABRD SLC13A3 AGBL2 FGF5 LRCH1 GHR ETS1
IL16 CABP5 PRRG2 DPEP1 MYH13 SCNN1A ELAVL2 SLC45A2 CPLANE2 PHF14 SAMD9 OPRL1 TPSG1 KCNAB3 PCDHGA11 TRIM62 LOC122526780 RGPD1 AJAP1 GPR3 CYP2W1 PIK3R3 CUZD1 DTX2 CCDC134
PNLIPRP1 CRY2 CDHR5 BCL7A PRAMEF12 PCDHGA9 KIF25 SGPP2 DHX29 KCNC3 GDPD3 NDOR1 P3H3 UGT2B17 GRAPL PRMT8 IGFALS ABO WNT3 GABRB3 GPD1 B4GALT6 IFNA6 AGAP2 ARK2N
DNASE1L2 ARPIN-AP3S2 ATOH1 GABRA5 FAM76A LALBA GRK1 SPTBN5 ARHGDIG PDE6H PPIL6 ZBTB7B PROP1 FRMPD1 LGI2 RAD51B PRKCE ARSL CXCL3 CHRNG SLC9A3 ZNF442 NAGLU CLIP1 PCDHGA3
TLX1 MYO1D NDUFV2 SLC10A1 CPLX3 IFT81 CTRL PCDHB11 SLC1A6 RPGRIP1 MMP17 NPHS1 NCALD KCNN1 AQP6 NTSR1 PLEKHA6 PMAIP1 CRLF2 PCGF3 TCEANC2 CACNA1S MPPED1 CAPN3 CA4
CYP4A11 BSN CLUL1 TMEM151B NOTCH1 SLC13A1 TRAPPC8 COL10A1 P2RX3 ZNF589 IQCC NFIB CD72 MEF2B CNGB3 BEST2 SYT1 GPR173 VRTN EDA2R COL4A1 ATPAF2 CD22 TAOK3 CPTP
NAPG CSN1S1 CYP4F2 IRF7 VDR CDKL2 CATSPERH BTG1 PLXDC1 ATG10 NPRL3 PNMA3 TBXA2R ABCA4 GFPT2 KPNA5 SP4 RPS6KA4 GTF2A1 PHACTR1 IL36A OGDH LUC7L CTRB2 NECTIN1
ADGRB1 AMELY VENTX LRP6 TRIM11 PTGIR SEPTIN5 SLC35F6 BIRC7 PPFIA2 POU2F2 FGF8 CCL1 GYS2 NKX2-1 L1TD1 TAS2R7 PLCG2 KLHL36 GFRA2 RNF122 AOC3 TIAM1 ZBTB7C TRAK2
TWSG1 YBX2 CTNNA3 SLC22A7 SPATA6L BTG3 CHD6 IL33R GABRA6 GBX2 GLP1R GJD3 AIRE CFAP410 ZNF268 RAX AFF3 KLK1 RAB26 CCDC57 MYCL PLS1 CCDC30 NOD1 MDFI
PPARD ELL TBR1 MXRA8 RB1 DYRK1B LFNG ARVCF FAABTP OPRK1 TEX28 ENOPH1 SSX1 SPTBN2 LCT RIGI MDM4 COL16A1 CLDN7 RSAD2 SAMD14 FZD8 HYAL4 CPNE6 CBLN1
HPCAL4 FAM110D SLC34A1 GSC2 DNAH2 PPP4R1 SLC30A4 KRT3 KRT9 COL14A1 PHIP AFDN DNAJB2 ZNF215 ZNF358 ALDOB TOM1L2 PPARG ITGA2 CREM MAPK7 TBL1Y RNASE12 ALAS1 PTH1R
ARSA CTXND1 MSRA ZNF362 NOTCH4 CASP10 LIG4 GPR75 ZNF141 POU3F4 CSNK1E SLC22A11 VASH2 HOXD3 TSPO2 SLC22A8 ORAI2 GCGR FAM246A EMC10 AKR7A3 CHRNA4 GNRH1 RARG HEYL
DPYSL3 CSF3 FAM149A UGT1A8 SNED1 GPR68 CD248 LDHB DOCK9 TRPM6 SSH1 SLC12A5 CCIN OR10H3 CDSN S1PR1 PRSS58 ONECUT1 PCDHGA10 FOXC2 OR1A1 F2RL1 NPFFR1 CELF3 COL5A3
IL2RA PRICKLE3 PRKG2 MORN1 ALDH1A3 CXCR5 PSPN ISG20 DLK2 RRH CFLAR IGF1R SPIB HOXB8 SCN4A SLC6A11 RBFOX1 PTK2B ZIC3 KCNH4 KLHL11 ALS2CL OCM2 HTR5A IL5
TMPRSS2 MYBPC3 SUGCT ARHGEF4 TTC22 PLEKHH3 IBSP NMUR1 EMILIN1 CDH15 HROB THBS2 GSTZ1 INO80D UCP3 RUNX1 ROBO3 ACTN3 LMTK1 ADAMTS7 DPF1 TRO DUSP21 MLNR BFSP1
CAV3 CA7 NXPH3 RTN4 CAMK2A RUNX2 HDAC7 KCNQ4 MTNR1A TNFSF8 SCTR FFAR3 RB1CC1 RIN1 DHRS12 KCNK7 SSTR2 H2BC15 GFI1 NPY4R2 LHCGR HNF1B KPLCE PLAAT2 PRDM10
VWA7 ZNF154 DUSP28 FZD7 ADPRH INS EID1 STK10 PCDHA9 ABCA12 ATP2A3 LINC02854 TOPORS CELA3B ABCD1 ZNF208 BRSK2 LEFTY2 IL3RA OLFML1 ZFPM2 KCNH6 TRANK1 TM7SF3 GNAT1
ZNF771 ACTL6B HHLA1 DIPK2B GAL3ST4 DMXL1 FCRLB LDB3 CEP41 G6PC1 IFIT1 AGXT ABCG4 ELAVL3 NOX3 CCDC186 CTAG2 NEUROG2 TTC39A AIPL1 PACS1 NEDD4L DSTYK MADCAM1 HNF4G
IFNA13 CBARP OTUD7B ITPR2 TSSK1B ATXN7L1 ZNF460 ULK2 ZBTB35 NR6A1 ZNF3 GRM1 DGKQ TBX1 NPBWR2 BLNK SLC4A5 AGO4 GSTT4 TCF15 CPA1 IPO8 ANKMY1 LRAT KIF26B
KRT15 USH2A P2RX4 OR5I1 CD209 RGS17 AKAP5 ANPEP P2RX6 TREML2 VGLL4 TRHDE NINL RTP4 CYP26A1 BTK ATXN3L OTC IL23A PRKN MAGEB3 RFX2 MEST CER1 CDKL5
S100A5 ACAD10 BICD1 SENP7 SLC13A2 CDIP1 RIPK1 CCDC40 PSORS1C1 MUC2 LMCD1 A4GALT POU4F3 ZNF407 TAS2R3 CFAP74 TPO WDR26 MAP3K13 MATN1 CCDC144A HDAC11 RGS20 PPP2R5B PRDM16
GP6 FKBP6 PEAK1 GRIN2B SLC35F5 PLA2G4A NDST3 UCP1 CNGB1 VEGFD SPAG8 ZNF335 HAO2 ANKRD12 KIF24 FGD1 RNF25 SIRT4 PHAF1 ADAM11 BCL2L10 REEP2 ERN2 TRIM49D2 RECQL5
UNC93B1 TMEM223 CTRC RAB40A RUBCNL SLC22A14 HOXA1 RDH5 ADAM21 ZDHHC17 CLDN9 GFER STUM INA IRF5 GRTP1 OLFML3 LPA ETV6 IRS4 KCNA4 KCNC1 PNKD BARX2 RTEL1
RARA POSTN CACNB1 ANKRD6 RAPGEF1 STAT2 NYNRIN PCDHB12 HIF3A ZNF440 CEP57 PTPRZ1 LPAR3 OR10C1 JRK GPR143 PRDM12 DMWD CYSLTR1 PSORS1C2 SCYL2 ZFTRAF1 CBR3 AK5 OXCT2
OR2B6 SH3TC1 CACNA1G OAS3 SARM1 NPPA CCDC9 TUBA4B ICAM5 PDIA2 ZNF423 TRAIP ABL2 KRTAP5-3 AFG3L2 GRWD1 IFIT3 EFNA2 FCAR ZNF660-ZNF197 OSBPL7 SLC22A13 POU6F1 INHBA C5AR2
OR7C2 PRDM14 LOC124900193 AURKC CD79B THSD1 PRKCH IL5RA TOP3A THAP3 OR3A1 MYOD1 CPLX2 RASL11B PITX3 FAT4 GRK2 PFKFB2 SYNGR4 TMLHE MASP1 CHD1 NCR2 LAMB4 EFEMP1

Decreased expression (500):
MRPS2, TSEN2, TIMM9, ARID5B, GTPBP8, TM9SF3, CCNB2, ZW10, TLCD3A, RPIA, BLMH, CHMP4B, CDC20, PRKCD, ZDHHC6, HMG20B, CDC25B, ISOC1, SUV39H1, ADI1, AKAP8, PMM2, YTHDF1, PGAM4, NT5DC2,
ZMIZ1, SLC5A6, LSM6, LOC124907782, UBE3C, ABCF3, CEBPA, CCDC86, TATDN2, HACD3, CASP3, DYNLT3, KDM3A, SLC7A5, RPS4Y1, MCM3, LBR, UGDH, IDH1, ARFIP2, HERPUD1, TM9SF2, DHRS7, ETFB, TMED10,
FASTKD5, DFFA, MTA1, COG2, DNAJC24, HSD17B10, CHEK1, SRPRB, AKR7A2, FDFT1, HSD17B11, INTS3, SLC35F2, TCTN1, PECR, ACOT9, HYOU1, BNIP3L, THAP11, TOP2A, HEATR1, MKRN2, UNC50, TXNL4B, ALDOC,
CCNA2, DNMT1, G3BP1, HEATR3, FBXL12, PDLIM1, EPB41L2, VKORC1, SLC39A1, YME1L1, CDK1, KDELR2, CCNB1, ANAPC1, ABL1, RNF130, PKIG, DEXI, TMEM147, CAB39, ANO10, ALG5, ZNF146, DNAJA3, CHAC1,
AUNIP, TMED9, FIS1, SPCS1, ALG3, ITGB2, KIZ, MRPL46, CRYZ, BABAM1, NCAPH, ERO1A, DDOST, SSR1, IFRD2, PSMF1, MRPL12, SKIC2, ABCE1, MRTO4, CPVL, PCID2, JTB, BTBD1, RHEB,
OXSM, ERBB2, POLA1, RTRAF, CTSW, SDF2L1, KIF11, STMN1, TRAPPC3, SRMS, ACOD1, ARL8B, ZNF443, PEG10, YIF1A, ATP1B1, THADA, TBC1D9B, TMEM50A, HACL2, PDIA5, PSMA3, SPDEF, PACSIN3, PARP2,
LPGAT1, NME6, PRPF19, SMG8, AURKA, EEF1E1, MRPS22, CRELD2, ITGAE, ARHGEF3, SYNGAP1, MRPL3, DDX19A, STAT1, POLR1A, FKTN, RPP40, ABITRAM, SPDL1, KIF2C, PLOD1, MAP4K4, MOK, TMEM123, COPS7A,
SAE1, GTF2A2, MGST2, MCTS1, CENPA, TMED3, POLR2H, MSX1, NFS1, RPN1, C1GALT1C1, PCBD1, HDAC2, MRPL34, COMMD3-BMI1, MPZL1, NCAPG2, SOX9, TWF2, PRPSAP1, TTK, BCAP31, INHBE, SEC13, REEP1,
TRAPPC4, JUN, GPC4, CALR, HSPB1, RNF167, HSPE1, VTA1, COLGALT1, CAMLG, KDELR1, ATP9A, HSPA5, ALDH18A1, PRDX4, OIP5, MMS19, SFXN1, NPM3, VPS72, TIPIN, DPM1, CNPY2, KLHDC2, B4GAT1,
OBI1, GNAI2, PREB, XRCC1, ARMCX6, ASCC3, TIMM10B, DDX46, LMAN2L, FUT1, SOAT2, HOXA5, UBE2C, ELP5, TCEAL9, NOL8, CDC42SE1, NEK4, CLCC1, APMAP, SAMM50, NPTN, ADSL, TASOR, FTSJ1,
NGRN, SLC25A32, MYBL2, HDHD5, NKAPD1, CDKN3, TBCB, GORASP2, OGFOD1, RPP30, MACROH2A2, SEC61A1, PLA2G15, MYDGF, VDAC1, NHP2, SEC16A, FOXO4, CDK6, MSX2, TMEM214, CCDC47, NSMCE4A, CCNA1, SEC11A,
CCND3, MAPK13, REXO4, TPBG, ARCN1, MOGS, EGR1, PMS1, TBC1D8, DENND4B, POGLUT1, MAP2K1, HINFP, ARMCX3, QTRT1, MGAT4B, APOA2, IARS1, NOC3L, DLGAP5, TTC27, PFAS, PRC1, NAT10, TMEM109,
MCM10, TMX1, CDC6, TRAP1, ALCAM, TMEM45A, CDC23, BEX3, DUSP11, SNRPC, MIURF, NR1H3, CLN6, C5, POLR2I, TFB1M, TSPAN6, HMGCS1, ATP6V0E1, ARFGAP3, UBP1, ICAM3, CRTC3, MRPL48, KIF23,
TNFRSF1A, NCK2, GLB1, NELFB, IMPDH2, PIEZO1, S100P, WDR73, GID8, LRRC47, POGK, CNDP2, CST3, NDRG1, BZW2, RNF220, CARS2, ABHD17A, LYZ, DDB1, TRIM27, BCS1L, PDZD8, TM9SF1, GFRA1,
SNX6, ACP2, ANKRD27, MRPS7, GCC2, ADCY7, CCL20, SSR2, CCND1, TBC1D4, PPP1R11, SQSTM1, TEX2, UCK2, RPL36AL, CTTN, NOL11, SPRY2, AP2M1, AHSG, TIMM13, SPC25, CDCA8, POLR2F, NUCKS1,
SCCPDH, FXN, ORC6, ENTR1, SUN2, MAGOHB, STX16, FAM193B, SERP1, PTBP1, HLA-G, FGG, H1-0, TTC4, NFKBIA, CDK8, NACC2, MRPL4, ITIH2, MFF, SCYL3, WDR37, MPHOSPH6, DDX3Y, MYC,
ERLIN1, IRF3, SLC52A2, S100A9, RNASE7, CSTF3, PITPNC1, RAD23B, PIP4K2B, ATG101, BIRC5, NCKIPSD, GOLGA7, GGH, C4A, NGLY1, PUS7, CD164, MYG1, RPS6KA1, SAP30, NUP62, PDHB, SLPI, TBCCD1,
WDR12, PRAF2, SUB1, DHRS3, LSM4, GLT8D1, SNRPB, ATF6, TOMM40, FN3KRP, ITGB3BP, E2F6, SNRPA, TMEM39A, SNX5, RAD51C, PARP4, ACTR10, MLEC, APIP, HAX1, MSMO1, NME4, MAD2L1, RYR1,
ATP6V1G1, MRPL33, TOR3A, EXOSC8, NRIP1, RACGAP1, SUCLG2, APOC1, MATK, TFB2M, WDR11, ZWILCH, KXD1, GPSM2, SPTLC2, NQO1, FAM216A, RNASE6, SLC29A3, WDR18, P4HA1, PDIA4, CTSH, DBNDD2, CCT4,
GSDME, BST2, EIF4ENIF1, TRAPPC12, KRT10, ELAPOR1, IL2RG, CHST15, P4HB, M6PR, ZFP36L2, ZNF652, RCN1, GBE1, GYS1, PABPC4, DNM1, FAN1, SALL1, NXT1, PEX11A, HSPA14, SS18L2, DHPS, CALM3
